CP-944629-7549
Homo sapiens, Harmonizome dataset CMAP Signatures of Differentially Expressed Genes for Small Molecules

Set type: small molecule perturbation
Association: gene-small molecule associations by differential expression of gene following small molecule perturbation
Measurement: gene expression by microarray

Increased expression (98):
- A1CF (APOBEC1 complementation factor)
- ABCA7 (ATP binding cassette subfamily A member 7)
- ACSL6 (acyl-CoA synthetase long chain family member 6)
- ADAM12 (ADAM metallopeptidase domain 12)
- ADGRB2 (adhesion G protein-coupled receptor B2)
- ADGRG2 (adhesion G protein-coupled receptor G2)
- AGPAT3 (1-acylglycerol-3-phosphate O-acyltransferase 3)
- AGRN (agrin)
- ARHGAP45 (Rho GTPase activating protein 45)
- ASAP3 (ArfGAP with SH3 domain, ankyrin repeat and PH domain 3)
- ATP6V0E1 (ATPase H+ transporting V0 subunit e1)
- B4GALT7 (beta-1,4-galactosyltransferase 7)
- CACFD1 (calcium channel flower domain containing 1)
- CASZ1 (castor zinc finger 1)
- CCDC28B (coiled-coil domain containing 28B)
- CCDC7 (coiled-coil domain containing 7)
- CCDC9 (coiled-coil domain containing 9)
- CD82 (CD82 molecule)
- CDK12 (cyclin dependent kinase 12)
- CEP135 (centrosomal protein 135)
- COPE (coat protein complex I subunit epsilon)
- CRY2 (cryptochrome circadian regulator 2)
- CTSF (cathepsin F)
- CXCL12 (C-X-C motif chemokine ligand 12)
- CYLC1 (cylicin 1)
- CYP3A4 (cytochrome P450 family 3 subfamily A member 4)
- DAPK3 (death associated protein kinase 3)
- DOCK9 (dedicator of cytokinesis 9)
- ELOVL5 (ELOVL fatty acid elongase 5)
- ERAP1 (endoplasmic reticulum aminopeptidase 1)
- EXD3 (exonuclease 3'-5' domain containing 3)
- FKBP10 (FKBP prolyl isomerase 10)
- FLCN (folliculin)
- FLOT2 (flotillin 2)
- FZR1 (fizzy and cell division cycle 20 related 1)
- GGA1 (golgi associated, gamma adaptin ear containing, ARF binding protein 1)
- GMPR (guanosine monophosphate reductase)
- HFE (homeostatic iron regulator)
- HLX (H2.0 like homeobox)
- IL11 (interleukin 11)
- ITPKA (inositol-trisphosphate 3-kinase A)
- KDM6B (lysine demethylase 6B)
- KLHL25 (kelch like family member 25)
- LAPTM5 (lysosomal protein transmembrane 5)
- LOC202181
- LOC647070
- LZTR1 (leucine zipper like post translational regulator 1)
- MAST4 (microtubule associated serine/threonine kinase family member 4)
- MFHAS1 (multifunctional ROCO family signaling regulator 1)
- MINK1 (misshapen like kinase 1)
- MYH15 (myosin heavy chain 15)
- MYL4 (myosin light chain 4)
- NAAA (N-acylethanolamine acid amidase)
- NPRL3 (NPR3 like, GATOR1 complex subunit)
- NYNRIN (NYN domain and retroviral integrase containing)
- OGFR (opioid growth factor receptor)
- PADI1 (peptidyl arginine deiminase 1)
- PLD2 (phospholipase D2)
- PPP4R4 (protein phosphatase 4 regulatory subunit 4)
- PRKAG2 (protein kinase AMP-activated non-catalytic subunit gamma 2)
- PRKDC (protein kinase, DNA-activated, catalytic subunit)
- PTN (pleiotrophin)
- RHPN1-AS1 (RHPN1 antisense RNA 1)
- RPAIN (RPA interacting protein)
- RPH3AL (rabphilin 3A like (without C2 domains))
- RUBCN (rubicon autophagy regulator)
- S100A3 (S100 calcium binding protein A3)
- SAMD9 (sterile alpha motif domain containing 9)
- SCARB2 (scavenger receptor class B member 2)
- SEMA5A (semaphorin 5A)
- SIPA1L3 (signal induced proliferation associated 1 like 3)
- SIX1 (SIX homeobox 1)
- SKIL (SKI like proto-oncogene)
- SLC35C1 (solute carrier family 35 member C1)
- SLC48A1 (solute carrier family 48 member 1)
- SLC9A8 (solute carrier family 9 member A8)
- SLN (sarcolipin)
- SMG5 (SMG5 nonsense mediated mRNA decay factor)
- SNAPC2 (small nuclear RNA activating complex polypeptide 2)
- SNAPC4 (small nuclear RNA activating complex polypeptide 4)
- SNTA1 (syntrophin alpha 1)
- STC1 (stanniocalcin 1)
- SUGCT (succinyl-CoA:glutarate-CoA transferase)
- SYT11 (synaptotagmin 11)
- TAB1 (TGF-beta activated kinase 1 (MAP3K7) binding protein 1)
- TJP3 (tight junction protein 3)
- TRIM14 (tripartite motif containing 14)
- TRIM3 (tripartite motif containing 3)
- VAC14 (VAC14 component of PIKFYVE complex)
- VAV2 (vav guanine nucleotide exchange factor 2)
- VHL (von Hippel-Lindau tumor suppressor)
- XYLB (xylulokinase)
- ZBTB39 (zinc finger and BTB domain containing 39)
- ZC3H7B (zinc finger CCCH-type containing 7B)
- ZCWPW1 (zinc finger CW-type and PWWP domain containing 1)
- ZER1 (zyg-11 related cell cycle regulator)
- ZNF358 (zinc finger protein 358)
- ZNF609 (zinc finger protein 609)

Decreased expression (98):
LRRC61, ZNF137P, MBTPS2, EDIL3, C6orf47, TMEM230, MANEA, KCNK10, HERC5, NMD3, DBNDD1, TESK2, GPR176, BRIP1, CBR4, RPL13P5, ZNF510, ZNF552, LAX1, PGPEP1, ZNF480, FANCF, MORC3, MATCAP2, PSAT1,
ZNF711, BFSP1, ARHGAP12, FLRT3, ACKR3, TTLL7, MAP3K20, NNT, ADAMTS1, DCAF13, FZD3, TUBA3D, HSPA2, NEK11, ZNF254, RCBTB1, CLTCL1, LOC100294391, SCML1, GLCE, DBR1, RSL24D1, CLDND1, TSPAN1, BPGM,
ANKFY1, CDC73, DNAJA2, NID2, PCOLCE, PLEKHA6, PARPBP, MTNAP1, NEAT1, MOCS3, OSMR, CEBPA, LPAR3, LMAN1, ZNF37BP, KLHL12, FCGR2A, RSPH14, EML4, EXOC5, TRIM45, LMO7, UBE2NL, DZANK1, ZNF675,
NFKBIL1, OR7E156P, RUNDC3B, PIGH, LRRK1, PDE12, IL6, RNF146, ZFP30, PODXL2, IPO8, H3C11, C1orf56, PAX9, MAGEF1, BMP4, CLIP4, AKTIP, PHF14, SGPP1, RBFOX1, RGS17, CCL22
